Organism: Homo sapiens
Source: Enrichr library RNAseq Automatic GEO Signatures Human
Set type: genes differentially expressed between conditions of a GEO RNA-seq study

Up-regulated or higher (250):
SEPTIN4, ZKSCAN2, PTN, RHOB, NFYA, IGSF3, GOLGA2P7, ZNF28, H4C8, RNF19B, ABTB2, H2BC18, AFDN, H2AC11, ATP2B4, H3C14, AMPH, GLCE, CAPN5, RABL2B, TAX1BP3, ZNF610, H2BC8, NPHP4, GCNT1,
ZBTB11, SPATA7, HDAC5, IZUMO4, MBTPS1, AHI1, HERC2P3, CLGN, LZTS1, CALCOCO1, H1-0, RPS6KA2, MTMR3, H3C15, EFR3B, IQCN, PLXNA3, CREG1, WDR19, VCL, CRTAC1, OGA, DHRS2, H3-3B, MPND,
ACTB, SMIM14, HS6ST1, NBPF1, HERC2P2, DAAM1, TMEM175, KDM5B, DACT3, DPYSL2, CSRNP1, SERPINI1, ST3GAL3, SYT11, YEATS2, TENT4B, WDR44, PRKAR2B, DENND5B, EIF4G3, RSPH3, CLU, ZSWIM8, CBLB, CTTNBP2NL,
CBLN1, CCDC82, ZXDC, ZKSCAN7, ACAD10, APPL2, MEIS2, CPNE1, INA, H4C5, CADM2, TLE1, NLRP1, LUC7L, PLEKHA8, LUZP1, ZFAT, SLC4A8, ADGRL2, KIF21B, LTA4H, CCNYL1, STIM2, SECISBP2, SLC12A6,
BRD3, USP11, GAREM1, UROS, SIK2, ZC3H10, B3GALT1, IFFO2, PAK5, WFS1, NHERF1, NATD1, KHDRBS3, APLP2, PBRM1, MAN2B1, TESK2, SERTAD1, TEX2, COQ2, CHST2, FSTL5, HOMER1, ARRDC4, PSEN1,
NUBP1, ARC, TTBK1, ARL13B, GDF11, SEMA4F, SKI, INPP5F, LGMN, ZCCHC14, P3H1, FBXW8, KPNA4, ANKRD50, TACSTD2, MAPKBP1, H2BC5, FAM13B, VEZT, CEP170, METTL25B, AKR7A2, DUSP14, H1-10, TLN2,
TUFT1, GDE1, MCRIP1, UNC119, BMP2K, STMN4, QSOX1, CETN2, GOLGA6L9, PDE4DIP, H1-4, DENND5A, FOXO3, EFCAB12, ZCCHC12, CSPG4P10, HEXD, PGBD5, RP11-152F13.13, DUSP5, POLG, NFIL3, SPTAN1, TTLL1, ZSWIM6,
MYO5A, EPHB3, EPPK1, TES, FAM234A, GPRIN1, PAPSS1, FUT8, DCXR, FERMT2, ZNF713, ZNF697, H4C15, PI4KA, SAMHD1, ATCAY, HBEGF, CASTOR3P, H2BC20P, ZNF607, SRF, LBH, SLC9A3, TMTC2, PAG1,
EFNB2, TNFRSF12A, ERBB2, BRINP2, AHR, KIF3A, CZIB, H2BC21, YPEL1, STK17A, H3C10, EXOC6B, FAM220A, ZCCHC2, WDR47, TCAF1, CSRNP2, DGKI, STMN2, NAP1L3, SESN3, LMLN, ARMH4, FNBP1, H2AC19,
ABCB8, CEMIP2, JAK1, SCN3B, PC, SRGAP2B, CARHSP1, TSC22D2, KCNC3, MANBA, CDKN2D, TTC3, PPP2R3A, EIF4EBP2, NCBP2, TTC12, AASS, PLCG1, REEP6, H2BC4, CASK, PITPNA, DGAT1, MAP3K3, PYGB

Down-regulated or lower (250):
HOXB5, IRAK1, NELL1, SERGEF, DAAM2, ARHGEF19, KCNIP3, ZBTB38, SLC38A5, RGS11, ADAMTSL2, PRDM13, PLEKHA2, CCDC154, NUPR1, ADGRG1, TIMP1, USP41P, ARHGEF16, SLC12A8, FBLN7, HTR3A, MEIOC, ASCL1, MGLL,
ACY1, OCIAD2, FAM3B, NGB, SH3TC1, LAD1, ISL1, ALDH1A1, RASGRP1, LOC102724560, PRR15L, LGALS9C, SIDT1, PPEF1, HPDL, TRBV5-4, HORMAD1, ITPR3, SLITRK6, GPR27, PDK2, FDPS, FXYD3, MACROD1, MYO1C,
MPDZ, ANKRD35, PCSK1, RASSF6, SOX21, KCNN4, P2RX5, DNASE2, ALDH1L2, ARHGAP9, SERPINF1, HMGCS1, NBPF8, KCNH3, UFC1, PON2, ANXA2, NR0B2, NTS, PPT1, GUCY1B2, IGFBP5, TNS3, PTK2B, SLC4A11,
SLC35D3, SRPK3, PCCA, STAB1, DGKB, VPS35L, PLPP2, KLHL41, PLXNA2, INHBE, COL4A6, BOK, SLC4A2, KCNT1, ADCY1, ZNF385C, PARP14, MEAK7, LCN10, DUSP4, SPTBN5, DERL3, KEAP1, ZP1, NOTUM,
RORC, CHRNA3, COL17A1, BACE2, OXCT1, TMEM184A, GJB1, COCH, CLIC1, JAG2, FKBP10, LITAF, CHRNA1, PHF19, TNFRSF14, GSDMA, CAPN2, SFN, SLC11A2, MS4A8, DSC2, MARVELD1, MCTP2, AMACR, ADA,
TMEM38A, TIMCC, ATAD3C, LRIG3, CYB5A, GTF3C6, LDB3, ANO9, TRBC2, MVB12A, PLS3, GPNMB, SMOC1, SLC6A9, ACOXL, XBP1, CNGA4, SALL4, SLC7A5, COL16A1, RAP1GAP, PGGHG, ECE2, C1orf216, UMODL1,
UROD, MVP, MEGF6, FEV, STUM, ZCCHC3, DACT1, PDIA2, PARP9, KCNA1, PAK6, LMTK1, TFR2, COL4A5, RIN2, CHRDL1, PIR, SV2B, SLC43A1, MTHFD1L, AGR2, PLA2G3, RXRG, ADCYAP1, PRSS1,
COL22A1, ALX4, ENO3, SIX4, NBEAL2, GLDN, PTK6, OLFML3, RASGRP2, ARPC1B, PYCR1, RYR3, ANK1, ANKRD65, STEAP3, SPOCK2, DBNDD2, PARP10, DLL3, SARDH, OTOG, MAPK13, PKD1L3, GABRA4, STAT5A,
RND2, PDLIM2, DDC, ARHGDIG, PRSS2, ANKRD6, EML3, RAMP2, DCT, SH3PXD2A, CEACAM5, DRD1, HSD17B13, ANKRD19P, CNTNAP1, CAMK1D, IL13RA1, FUCA2, ECH1, TSPO, OVOS2P, PPFIA3, TMEM176B, MELTF, DHRS7,
AGT, TMEM176A, HAGHL, PIK3AP1, NAV2, RP11-726G1.1, SCNN1A, DOCK10, PLCH2, AEBP1, ADAMTSL4, CALD1, UAP1L1, NUP210, C2CD4A, AK5, MRPL34, CDH13, BDH1, RAB3B, CD63, NPNT, OAS3, KCNMB2, RIMBP2

Set: Bromodomain Inhibitor Mtor Lx95 GSE155923 3
Study: GSE155923
